Organism: Homo sapiens
Source: Harmonizome dataset CMAP Signatures of Differentially Expressed Genes for Small Molecules
Set type: small molecule perturbation
Association: gene-small molecule associations by differential expression of gene following small molecule perturbation
Measurement: gene expression by microarray

Increased expression (99):
- AAGAB (alpha and gamma adaptin binding protein)
- AKR1C2 (aldo-keto reductase family 1 member C2)
- ALOXE3 (arachidonate epidermal lipoxygenase 3)
- APC (APC regulator of Wnt signaling pathway)
- ARC (activity regulated cytoskeleton associated protein)
- ARHGEF15 (Rho guanine nucleotide exchange factor 15)
- ARHGEF16 (Rho guanine nucleotide exchange factor 16)
- ARPIN (actin related protein 2/3 complex inhibitor)
- ASMT (acetylserotonin O-methyltransferase)
- BCL2L10 (BCL2 like 10)
- BEX4 (brain expressed X-linked 4)
- BFSP2 (beaded filament structural protein 2)
- CCDC85C (coiled-coil domain containing 85C)
- CD1A (CD1a molecule)
- CDKN1C (cyclin dependent kinase inhibitor 1C)
- CELA3B (chymotrypsin like elastase 3B)
- CLEC11A (C-type lectin domain containing 11A)
- CLU (clusterin)
- CPA2 (carboxypeptidase A2)
- CPEB3 (cytoplasmic polyadenylation element binding protein 3)
- CRYAB (crystallin alpha B)
- CSGALNACT2 (chondroitin sulfate N-acetylgalactosaminyltransferase 2)
- CYP2A6 (cytochrome P450 family 2 subfamily A member 6)
- DNAJB1 (DnaJ heat shock protein family (Hsp40) member B1)
- DNAJB9 (DnaJ heat shock protein family (Hsp40) member B9)
- DRC4 (dynein regulatory complex subunit 4)
- EGR1 (early growth response 1)
- ESR1 (estrogen receptor 1)
- FGF4 (fibroblast growth factor 4)
- FLT1 (fms related receptor tyrosine kinase 1)
- FOS (Fos proto-oncogene, AP-1 transcription factor subunit)
- FOSB (FosB proto-oncogene, AP-1 transcription factor subunit)
- FSCN3 (fascin actin-bundling protein 3)
- GABRA2 (gamma-aminobutyric acid type A receptor subunit alpha2)
- GALR3 (galanin receptor 3)
- GPR21 (G protein-coupled receptor 21)
- HERPUD1 (homocysteine inducible ER protein with ubiquitin like domain 1)
- HIVEP3 (HIVEP zinc finger 3)
- HMOX1 (heme oxygenase 1)
- HNRNPA3P1 (heterogeneous nuclear ribonucleoprotein A3 pseudogene 1)
- HS3ST2 (heparan sulfate-glucosamine 3-sulfotransferase 2)
- HSPA1L (heat shock protein family A (Hsp70) member 1 like)
- HSPA4L (heat shock protein family A (Hsp70) member 4 like)
- HSPA6 (heat shock protein family A (Hsp70) member 6)
- HSPH1 (heat shock protein family H (Hsp110) member 1)
- INKA2 (inka box actin regulator 2)
- ITIH2 (inter-alpha-trypsin inhibitor heavy chain 2)
- JHY (junctional cadherin complex regulator)
- KCNAB1 (potassium voltage-gated channel subfamily A regulatory beta subunit 1)
- KCNMA1 (potassium calcium-activated channel subfamily M alpha 1)
- KHSRP (KH-type splicing regulatory protein)
- KIAA0319L (KIAA0319 like)
- KRT34 (keratin 34)
- LIMK2 (LIM domain kinase 2)
- LOC399491
- MAB21L4 (mab-21 like 4)
- MMP16 (matrix metallopeptidase 16)
- MMP25 (matrix metallopeptidase 25)
- MOCS1 (molybdenum cofactor synthesis 1)
- MRC2 (mannose receptor C-type 2)
- MT1E (metallothionein 1E)
- MT1F (metallothionein 1F)
- MT1G (metallothionein 1G)
- MT1H (metallothionein 1H)
- MT1HL1 (metallothionein 1H like 1)
- MT1M (metallothionein 1M)
- MT1X (metallothionein 1X)
- MT2A (metallothionein 2A)
- MYO15B (myosin XVB)
- MYO1F (myosin IF)
- NUP214 (nucleoporin 214)
- OR2C1 (olfactory receptor family 2 subfamily C member 1)
- OVOL1 (ovo like transcriptional repressor 1)
- PAX2 (paired box 2)
- PCDHB8 (protocadherin beta 8)
- PCSK6 (proprotein convertase subtilisin/kexin type 6)
- PDE12 (phosphodiesterase 12)
- PRX (periaxin)
- PTGDS (prostaglandin D2 synthase)
- PTN (pleiotrophin)
- RASGRP2 (RAS guanyl releasing protein 2)
- RPL10 (ribosomal protein L10)
- RUNX1 (RUNX family transcription factor 1)
- SDS (serine dehydratase)
- SEL1L (SEL1L adaptor subunit of SYVN1 ubiquitin ligase)
- SERPINB9 (serpin family B member 9)
- SIRT5 (sirtuin 5)
- SLC1A7 (solute carrier family 1 member 7)
- SLC30A1 (solute carrier family 30 member 1)
- SLC44A1 (solute carrier family 44 member 1)
- SLC7A8 (solute carrier family 7 member 8)
- SMAD7 (SMAD family member 7)
- SYNE1 (spectrin repeat containing nuclear envelope protein 1)
- TAC3 (tachykinin precursor 3)
- TBKBP1 (TBK1 binding protein 1)
- TNFRSF11B (TNF receptor superfamily member 11b)
- TRH (thyrotropin releasing hormone)
- VIPR1 (vasoactive intestinal peptide receptor 1)
- VSNL1 (visinin like 1)

Decreased expression (99):
- ABCB8 (ATP binding cassette subfamily B member 8)
- ACTG2 (actin gamma 2, smooth muscle)
- ADAP2 (ArfGAP with dual PH domains 2)
- ALPK1 (alpha kinase 1)
- ANKZF1 (ankyrin repeat and zinc finger peptidyl tRNA hydrolase 1)
- ANXA10 (annexin A10)
- ASIC3 (acid sensing ion channel subunit 3)
- C1RL (complement C1r subcomponent like)
- CA8 (carbonic anhydrase 8 (inactive))
- CCNJL (cyclin J like)
- CCS (copper chaperone for superoxide dismutase)
- CDON (cell adhesion associated, oncogene regulated)
- CEMIP (cell migration inducing hyaluronidase 1)
- CENPO (centromere protein O)
- CENPT (centromere protein T)
- CHRNA10 (cholinergic receptor nicotinic alpha 10 subunit)
- COG4 (component of oligomeric golgi complex 4)
- CORO2A (coronin 2A)
- CREB5 (cAMP responsive element binding protein 5)
- CRYBA2 (crystallin beta A2)
- CYP2B7P (cytochrome P450 family 2 subfamily B member 7, pseudogene)
- DBNDD1 (dysbindin domain containing 1)
- DENND2D (DENN domain containing 2D)
- DNAI4 (dynein axonemal intermediate chain 4)
- EEF2KMT (eukaryotic elongation factor 2 lysine methyltransferase)
- EFNB1 (ephrin B1)
- EPHX2 (epoxide hydrolase 2)
- EPN3 (epsin 3)
- EVPL (envoplakin)
- FANCC (FA complementation group C)
- GABRB2 (gamma-aminobutyric acid type A receptor subunit beta2)
- GAL3ST4 (galactose-3-O-sulfotransferase 4)
- GNG4 (G protein subunit gamma 4)
- GRB7 (growth factor receptor bound protein 7)
- GTF2A1 (general transcription factor IIA subunit 1)
- H2BC14 (H2B clustered histone 14)
- HDAC5 (histone deacetylase 5)
- HOXB9 (homeobox B9)
- HOXC10 (homeobox C10)
- HSD17B14 (hydroxysteroid 17-beta dehydrogenase 14)
- HSD17B2 (hydroxysteroid 17-beta dehydrogenase 2)
- IFIT1 (interferon induced protein with tetratricopeptide repeats 1)
- IFNA14 (interferon alpha 14)
- IL6 (interleukin 6)
- KRT31 (keratin 31)
- LOC729164
- LRP2 (LDL receptor related protein 2)
- LRP5L (LDL receptor related protein 5 like (pseudogene))
- LSM14B (LSM family member 14B)
- LYPD3 (LY6/PLAUR domain containing 3)
- MAGEB2 (MAGE family member B2)
- MAP3K6 (mitogen-activated protein kinase kinase kinase 6)
- METTL25B (methyltransferase like 25B)
- MMACHC (metabolism of cobalamin associated C)
- MOCS3 (molybdenum cofactor synthesis 3)
- MX1 (MX dynamin like GTPase 1)
- MYO1D (myosin ID)
- NPFFR1 (neuropeptide FF receptor 1)
- NT5DC3 (5'-nucleotidase domain containing 3)
- NUDT13 (nudix hydrolase 13)
- OR7E47P (olfactory receptor family 7 subfamily E member 47 pseudogene)
- OSMR (oncostatin M receptor)
- OVGP1 (oviductal glycoprotein 1)
- P3H4 (prolyl 3-hydroxylase family member 4 (inactive))
- PALMD (palmdelphin)
- PAQR4 (progestin and adipoQ receptor family member 4)
- PARP16 (poly(ADP-ribose) polymerase family member 16)
- PAX9 (paired box 9)
- PC (pyruvate carboxylase)
- PCYT2 (phosphate cytidylyltransferase 2, ethanolamine)
- PPT2 (palmitoyl-protein thioesterase 2)
- PTK7 (protein tyrosine kinase 7 (inactive))
- PTTG3P (pituitary tumor-transforming 3, pseudogene)
- RAB3A (RAB3A, member RAS oncogene family)
- RAB3IL1 (RAB3A interacting protein like 1)
- SCAMP5 (secretory carrier membrane protein 5)
- SIRT2 (sirtuin 2)
- SLC50A1 (solute carrier family 50 member 1)
- SMARCD1 (SWI/SNF related BAF chromatin remodeling complex subunit D1)
- SNPH (syntaphilin)
- SPAG4 (sperm associated antigen 4)
- SULT4A1 (sulfotransferase family 4A member 1)
- SYNC (syncoilin, intermediate filament protein)
- TAGLN (transgelin)
- TEDC2 (tubulin epsilon and delta complex 2)
- TFAP4 (transcription factor AP-4)
- TMEM132A (transmembrane protein 132A)
- TUBA3C (tubulin alpha 3c)
- TUT1 (terminal uridylyl transferase 1, U6 snRNA-specific)
- UGT8 (UDP glycosyltransferase 8)
- ULK1 (unc-51 like autophagy activating kinase 1)
- USP5 (ubiquitin specific peptidase 5)
- ZNF137P (zinc finger protein 137, pseudogene)
- ZNF276 (zinc finger protein 276)
- ZNF350 (zinc finger protein 350)
- ZNF358 (zinc finger protein 358)
- ZNF428 (zinc finger protein 428)
- ZNF480 (zinc finger protein 480)
- ZNF747 (zinc finger protein 747)

Gene set: disulfiram-5729
